Gene set: BRD-K43913647_6-methoxy-2,3,4,9-tetrahydro-1H-pyrido[3,4-b]indol-1-one KLK-1_VCAP_24.0_h_10.0_um
Species: Homo sapiens
Database: Harmonizome dataset LINCS L1000 CMAP Signatures of Differentially Expressed Genes for Small Molecules
Set type: small molecule perturbation
Association: gene-small molecule associations by differential expression of gene following small molecule perturbation
Measurement: gene expression by L1000 assay

Increased expression (28):
- 1060P11.3
- ABLIM1 (actin binding LIM protein 1)
- AKR1C2 (aldo-keto reductase family 1 member C2)
- CCDC85B (coiled-coil domain containing 85B)
- CD320 (CD320 molecule)
- CD34 (CD34 molecule)
- CDC25A (cell division cycle 25A)
- CDC42 (cell division cycle 42)
- CDKN2A (cyclin dependent kinase inhibitor 2A)
- CHEK2 (checkpoint kinase 2)
- COL1A1 (collagen type I alpha 1 chain)
- ELN (elastin)
- FABP5 (fatty acid binding protein 5)
- IGL (immunoglobulin lambda locus)
- KCTD12 (potassium channel tetramerization domain containing 12)
- LTBP3 (latent transforming growth factor beta binding protein 3)
- MMP3 (matrix metallopeptidase 3)
- MT1E (metallothionein 1E)
- MT1F (metallothionein 1F)
- MYO1B (myosin IB)
- NOLC1 (nucleolar and coiled-body phosphoprotein 1)
- PEBP1 (phosphatidylethanolamine binding protein 1)
- PNP (purine nucleoside phosphorylase)
- PPIF (peptidylprolyl isomerase F)
- RFC5 (replication factor C subunit 5)
- SLC29A1 (solute carrier family 29 member 1 (Augustine blood group))
- SRSF7 (serine and arginine rich splicing factor 7)
- UBR7 (ubiquitin protein ligase E3 component n-recognin 7)

Decreased expression (30):
ADM, AMIGO2, ARHGEF3, BASP1, BLVRB, CCL5, CCL8, CCNG2, CD47, CDK19, CXCL11, FLRT3, GABARAPL1, GLRX, KRT19, LRP10, MAP7, PCP4, RAD23B, SLAMF7, SLC7A5, SPR, TARP, TAX1BP3, TFAP2A,
TGM4, TMSB15A, TRIB3, UBE2J1, WT1
